Organism: Homo sapiens
Source: ChEA3 benchmark signatures
Content: genes that go down after a single transcription factor is knocked out, knocked down or overexpressed (GEO study)

Genes (263):
AARS1, ABHD12B, ACADVL, ACTR10, ACTR2, AGR2, AHNAK2, AKAP12, ANXA1, ANXA2, ANXA5, ANXA6, ARFGAP3, ATF4, ATP5F1E, ATRX, ATXN3, AXL, B2M, BAG3, BCAR3, BCL2L1, BHLHE40, BMAL2, BZW1,
CALR, CANX, CAPN2, CCNL2, CCT2, CCT3, CD55, CD59, CD63, CD9, CDCP1, CDH11, CDK5RAP3, CLDN4, CNIH1, CNN3, COL6A2, COL6A3, CORO1C, COX6C, COX7A2, COX7C, COXFA4, CRABP1, CST3,
CTSZ, DDX17, DDX5, DRAP1, DUSP6, DYNLT3, ECI2, EEF1A1, EEF1G, EIF1, EMC10, EMP1, ENY2, EPB41L3, ERRFI1, ESM1, ETS1, FAR2, FBN1, FERMT1, FERMT2, FEZ2, FKBP10, FLNC, FOXL1,
FSTL1, FTH1, FZD8, GABRP, GANAB, GBX2, GHITM, GMFB, GNPNAT1, GOLGA8B, GRAMD1B, GRN, H1-0, H3-3B, H3P6, HAS3, HERC2P2, HEY1, HHLA1, HNRNPH2, HNRNPM, HSPA5, HSPA8, ID1, IER2,
IGFBP3, IGFBP4, IL1B, INPPL1, ISG20, ITGA2, JUN, KCNMA1, KDR, KLC1, KRT19, KRT75, KRT81, KRT87P, KTN1, LAMA5, LAMB1, LAMB3, LAMC1, LENG8, LGALS1, LIMA1, LMNA, LRP10, LRRC59,
LRRK1, LTBP1, LUC7L3, MAGED1, MAGED2, MAGED4, MAGED4B, MANF, MAP4K4, MAT2A, MBOAT2, MCFD2, MLPH, MMP14, MOGAT1, MORF4L2, MRFAP1, MSN, MTRNR2L12, MXRA7, MYL6, NARS1, NDUFA1, NHERF2, NME1-NME2,
NOG, NPM1, NRBP1, NTSR1, OGT, PCNX4, PCSK1N, PDCD6, PDIA4, PDIA6, PFDN5, PKM, PKP1, PLAT, PLAU, PLEKHG5, PLS3, PMM2, PNMA1, POLR2B, PPIA, PPIB, PRDX1, PRELID1, PRSS3,
PSMC5, PSMC6, PSMD2, RAP1B, RBM3, RBM39, RGS2, RPL12, RPL15, RPL19, RPL21, RPL22, RPL23A, RPL30, RPL35A, RPL37A, RPL41, RPLP0, RPLP1, RPS11, RPS17, RPS27A, RPS28P7, RPS29, RPS2P5,
RPS3A, RPS4X, RPS9, RPSA, SCGB1D1, SCGB3A2, SDC1, SEC24C, SEC61A1, SEMA7A, SERF2, SERPINE1, SFPQ, SLC25A21, SLC35F2, SLC39A14, SLFN5, SMARCA5, SMG5, SMTN, SNAPC1, SPATA20, SPOCK1, SQSTM1, SRP14,
SRSF1, SRSF6, SSR3, ST3GAL1, STX1A, SULF2, SYNJ2, SYNPO, TAGLN2, TAGLN3, TCN1, TFPI2, TGM2, TIMM50, TIMP1, TM4SF1, TMSB10, TMSB4X, TRBC2, TRIM25, TRL-AAG2-1, TSC22D1, TTC14, TUBA1A, TXNL4A,
TYK2, U2AF2, UBB, UBC, UBE2Z, UBL5, ULK1, UQCRB, VCL, YBX1, ZNF185, ZSWIM8, ZWINT

Experiment: OVOL1 OE PC3 HUMAN GSE48230 RNASEQ DOWN
